GSE210655 1 V 6 CISPLATIN MOUSE
Mus musculus, Enrichr library RummaGEO DrugPerturbations 2025

Study: GSE210655
Set type: genes differentially expressed after treatment with a drug or compound
Resource: https://rummageo.com/

Up-regulated or higher (781):
Abcd3, Abcg2, Abhd16a, Abhd17a, Abhd17b, Abhd17c, Acads, Acadvl, Ace2, Ackr3, Aco2, Acox3, Acsf3, Actr10, Acyp2, Adap1, Adra2b, Aga, Agps, Aif1l, Akr1a1, Akr7a5, Aldh6a1, Aldoa, Alkbh5,
Amdhd2, Amn, Ankrd42, Dao, Ap1m2, Apool, App, Aqp2, Aqp3, Arfgef1, Arhgap1, Arhgef16, Arhgef28, Arhgef38, Arl2, Arl6ip1, Arrdc1, Asb11, Asb9, Ascc1, Atp1a1, Atp1b1, Atp5f1a, Atp5f1b, Atp5f1c,
Atp5f1d, Atp5if1, Atp5mc1, Atp5mc2, Atp5mc3, Atp5mg, Atp5mj, Atp5pb, Atp5po, Atp6ap1, Atp6v0a4, Atp6v0c, Atp6v0d2, Atp6v0e, Atp6v1a, Atp6v1c1, Atp6v1c2, Atp6v1e1, Atp6v1g3, Atpaf1, AU040320, B3galt4, Bad, Baiap2l2, Bcap31,
Bckdha, Bend5, Blmh, Bnc2, Bpgm, Bsg, C1d, C1qtnf12, C1qtnf4, Ca2, Cachd1, Calb1, Calm3, Calml3, Calml4, Camk1, Cand1, Canx, Ccl20, Ccng1, Cd164l2, Cd24a, Cd320, Cdc37, Cdh16,
Cdh3, Cdhr2, Cdipt, Cds1, Cenpb, Cenpx, Cers5, Cers6, Cgnl1, Cgref1, Ch25h, Chchd2, Chmp1a, Chmp3, Chmp5, Chmp6, Chpt1, Cisd1, Cisd2, Clcn5, Cldn12, Cldn2, Cln6, Clptm1, Clrn3,
Cltb, Cltrn, Clybl, Cmtm4, Cndp2, Cnih1, Cnksr1, Cnot6l, Cnpy2, Coa3, Coa6, Coa8, Coasy, Col4a4, Commd3, Commd5, Commd6, Cops6, Cops7a, Coq2, Coq4, Cox4i1, Cox5a, Cox5b, Cox6a1,
Cox7a2, Cox7b, Cox7c, Cox8a, Coxfa4, Cpt1a, Cpt2, Cript, Cryl1, Cryz, Csrp2, Ctbs, Ctsf, Ctsh, Cwh43, Cx3cl1, Cyb561d2, Cyba, Cyc1, Cyp19a1, Cyp24a1, Cyp4b1, Dad1, Dbnl, Dcxr,
Ddah1, Ddrgk1, Ddx6, Decr1, Def8, DEFB116, Degs1, Degs2, Dele1, Dennd4c, Dera, Dhrs7b, Dleu7, Dlg5, Dnajc10, Dnajc15, Dnph1, Dpm1, DYNLT2, E2f5, Ech1, Echs1, Eeig1, Efna4, Ehd1,
Ehhadh, Eif3k, Eif4g2, Eif4h, Elof1, Elovl7, Emc10, Emc3, Emc7, Emx2, Enpp5, Enpp6, Entpd5, Epcam, Epn3, Ergic3, Erich2, Erich4, Erlec1, Erlin2, Esd, Esrp1, Etfa, Fads3, Faf1,
Fam20b, Fam32a, Fbxl5, Fbxo25, Fbxo36, Fcgrt, Fermt1, Fis1, Fitm1, Flvcr1, Fmn1, Fnbp1l, Folh1, Folr1, Foxi1, Fuca1, Fuca2, Fundc2, Fut8, Fxyd2, Fxyd4, Fzd4, Gabarap, Gabarapl1, Gal3st1,
Galc, Galk1, Galk2, Galns, Galnt14, Galnt18, Galnt2, Galnt3, Gas6, Gcsh, Gde1, Gemin7, Gga2, Ghitm, Gipc1, Gipc2, Gk5, Glb1, Glb1l2, Glis3, Glmp, Glod4, Glod5, Gm2a, Gmpr,
Gng12, Gpd1l, Gpr107, Gprc5a, Gprc5c, Gpx1, Gpx3, Gpx4, Gss, Guca2b, Guk1, H2az1, H2az2, Hacl2, Hadh, Herc3, Hibadh, Hibch, Higd2a, Hmx2, Hook1, Hoxa10, Hoxb6, Hoxb7, Hoxc9,
Hoxd9, Hsbp1, Hscb, Hsd11b2, Hsd17b11, Hsf2bp, Hspa1l, Hspa9, Hspe1, Hyal2, Hycc2, Iah1, Icmt, Idh2, Idh3b, Ift57, Igbp1, Igf1r, Igfbp7, Ildr1, Ilf2, Immt, Irak1bp1, Irf2bpl, Irx2,
Iscu, Itch, Itgav, Itm2b, Itpr1, Ivns1abp, Iyd, Jagn1, Kbtbd11, Kcne1, Kcnj15, Kcnj16, Kctd17, Kdelr1, Khsrp, Kif12, Klhdc1, Krt15, Krt7, Lactb, Lad1, Lage3, Lamp1, Lamtor5, Lap3,
Laptm4a, Ldha, Ldhb, Ldhd, Dld, Lgr4, Lmbrd1, Lmcd1, Lmtk2, Lpar3, Lrp10, Lrrc19, Lrrc58, Lsm14b, Lsm4, Ly6e, M6pr, Macrod1, Malrd1, Map3k7cl, Map9, Mapk1, Marchf6, Marchf9, Marveld3, Mat2a,
Mat2b, Mcoln3, Mdh2, Med28, Mesd, Mettl26, Mettl9, Mfhas1, Mfsd6l, Micos13, Mien1, Mif, Mindy2, Minpp1, Mlf2, Mob1b, Mogat1, Mogat2, Mpc1, Mpc2, Mpst, Mpv17l2, Mpzl1, Mrpl10, Mrpl13,
Mrpl20, Mrpl27, Mrpl46, Mrpl50, Mrpl58, Mrps18a, Mrps23, Mrps26, Mrps6, Msi2, Msra, Mtarc2, Mtch1, Psap, Mtor, Muc20, Myo1c, Myo1d, Myo5b, Myo7b, Naa20, Naga, Nampt, Napsa, Natd1, Naxe,
Nceh1, Ndfip1, Ndrg1, Ndufa1, Ndufa10, Ndufa11, Ndufa7, Ndufa8, Ndufa9, Ndufab1, Ndufaf2, Ndufb10, Ndufb11, Ndufb3, Ndufb5, Ndufb6, Ndufb8, Ndufb9, Ndufc2, Ndufs2, Ndufs5, Ndufv1, Ndufv2, Nek5, Neurl1a,
Nfu1, Nhs, Nhsl2, Nol11, Npnt, Nr1d2, Nrtn, Nsmce4a, Ntn1, Nudt19, Nudt8, Nus1, Nutf2, Oard1, Oaz2, Ociad1, Odc1, Ogfod3, Olfm4, Opa3, Ormdl1, Otub1, Ovol1, Oxct1, P2rx5,
Pank1, Pappa, Paqr5, Park7, Patj, Pax8, pc, Pccb, Pdxk, Pdzk1ip1, Pebp1, Peds1, Pex7, Pgap3, Ggt1, Pgk1, Phb1, Phldb2, Phpt1, Picalm, Pigq, Pin1, Pink1, Pip4k2c, Pkp3,
Plau, Plek2, Plekhb2, Plekhf2, Pllp, Plpbp, Plscr2, Pnpla8, Polr2g, Polr3e, Ppa2, Ppp1ca, Ppp6r3, Prcp, Prdx1, Prdx2, Prdx3, Prdx5, Prelid1, Prkaa2, Prkag1, Prom1, Prr15l, Prr5, Prss8,
Psmc3, Psmd3, Ptdss2, Ptges2, Ptgfr, Ptpa, Pttg1ip, Rab1b, Rab2a, Rab34, Rab38, Rab5c, Rab8a, Rad21, Ralgapb, Rbbp4, Rbm11, Rbm47, Rbpms2, Rcan3, Rdh16, Rdm1, Reep5, REN, Renbp,
Rer1, Rere, Retreg2, Retsat, Rgl1, Rhbdd2, Rhpn1, RNASET2, Rnf149, Rnf186, Rnf187, Rnf7, Rpl7a, Rpn1, Rragd, Rtcb, Rwdd2b, Samm50, Sar1b, Saraf, Scamp2, Sccpdh, Scnn1b, Scnn1g, Sdf2,
Sdf4, Sdha, Sdhb, Sdhc, Sdhd, Sec14l3, Selenof, Selenot, Sema3c, SERHL2, Serinc3, Sesn2, Sestd1, Aig1, Sf3b6, Sft2d2, Sgk1, Sgta, Sh3tc2, Shroom4, Skp1, Slc12a3, Slc13a1, Slc14a2, Slc16a14,
Slc17a1, Slc19a1, Slc19a3, Slc1a1, Slc22a2, Slc22a6, Slc23a3, Slc25a16, Slc25a34, Slc25a5, Slc26a4, Slc30a1, Slc30a2, Slc35a3, Slc35b2, Slc35f6, Slc39a5, Slc3a1, Slc3a2, Slc44a4, Slc4a4, Slc4a9, Slc51a, Slc51b, Slc52a2,
Slc5a1, Slc5a11, Slc5a2, Slc5a9, Slc67a1, Slc6a18, Slc6a19, Slc6a8, Slc7a8, Slc7a9, Slc9a2, Slc9a3, Slc9a6, Slco3a1, Slco4a1, Smdt1, Smim24, Smim30, Smim8, Snn, Snx7, Spcs1, Spink1, Spink8, Spint2,
Spmip3, Sptlc1, St13, St3gal6, St6galnac2, St8sia6, Stx7, Suclg1, Suclg2, Suds3, Sumo2, Susd3, Svopl, Swi5, Syap1, Syngr2, Sypl1, Sypl2, Sys1, Szrd1, Tacr1, Tacstd2, Tanc1, Tbc1d1, Tbc1d13,
Tcn2, Tex264, Tfcp2l1, Timm17a, Timm29, Timm50, Timm8b, Timp3, Tinag, Tinagl1, Tldc2, Tm2d2, Tm7sf3, Tm9sf3, Tma7, Tmbim4, Tmbim6, Tmed3, Tmed4, Tmed6, Tmed7, Tmem106a, Tmem106b, Tmem109, Tmem115,
Tmem116, Tmem127, Tmem174, Tmem176b, Tmem178, Tmem19, Tmem192, Tmem213, Tmem231, Tmem33, Tmem51, Tmem52, Tmem59, Tmem9, Tmem9b, Tmigd1, Tmprss2, Tnfrsf21, Tnk1, Tomm20, Tpi1, Trappc2l, Treh, Trim63, Triqk,
Trpc1, Trpv4, Trpv5, Tspan5, Tspan8, Ttc22, Ttll10, Tvp23b, Txn2, Txndc17, Uap1l1, Ube2a, Ubxn10, Uck1, Ufm1, Uhmk1, Umod, Unc119b, Upk3a, Uqcr10, Uqcrc1, Uqcrc2, Uqcrfs1, Ush1c, Usp5,
Uxs1, Vdac1, Vdac2, Vdac3, Vdr, Vil1, Vill, Vldlr, Vnn1, Vps29, Vta1, Washc3, Wdr72, Wdr83os, Wls, Wsb2, Xpc, Xpnpep1, Yipf1, Yipf3, Yipf5, Zc3h12c, Zdhhc5, Zfp704, Zfp706,
Zmat5, Zmpste24, Zmynd12, Znrf2
